Organism: Homo sapiens
Source: Enrichr library RummaGEO DrugPerturbations 2025
Set type: genes differentially expressed after treatment with a drug or compound
Resource: https://rummageo.com/

Up-regulated or higher (964):
TMEM184B, PTPRF, SAYSD1, POPDC1, THBS1, DDX60, CYP4F3, HOMEZ, UBA7, CPEB2, IFI35, TRIP6, LPP, RPS6KA2, PTAFR, ANKRD13A, TRIM68, NEBL, TMEM182, DRAM1, HPD, ARSD, RTL10, SCGB2A1, EHF,
EID2, HTATIP2, RASAL2, PMEPA1, GALNT14, NCKAP1L, L1CAM, IL1A, DNPEP, PLCE1, CDC50A, NCOA4, DHRS3, HIPK3, KCNH8, UBE2D4, SLC25A30, KRT75, IFIT3, SHISA5, STAT6, PLS3, TMEM51, PGRMC2, SAMD9,
CD34, STAT1, PROM2, ATP6AP1, UXS1, CD44, LMO2, SH3BGRL, ARG2, WBP1L, IVD, ASPHD1, PRICKLE1, CRISPLD2, THRB, PAPSS2, BAX, CLDN1, DMXL2, CORO1B, JPT2, SERPINE1, SYS1, RBCK1, CDK18,
LOXL4, APBB2, PGM2L1, SLC50A1, NT5C2, PARVA, TRAFD1, MYL9, DUSP16, TKT, VOPP1, FAM43A, SUSD1, DNAJC25, ARL6IP1, CAPN1, CXADR, RBKS, TBC1D2, PRKCI, ARFGEF3, FBLIM1, TRIM2, PIR, B4GALT1,
JPH2, TSPAN15, SH3RF2, LPIN2, BTN3A1, ENPP5, CDK6, LRRC8E, UGCG, NREP, H2BC5, GPR160, SLC35F3, ZNF652, SCN9A, HECW1, SP6, KCTD4, DENND2A, PAAF1, CTTNBP2NL, SRPX2, TNF, EXT1, TTYH3,
EDN1, SH3YL1, VDAC2, H2AC25, RNF19A, IFIH1, RNASEK, TNFAIP2, SPNS3, DGAT2, PTGFRN, ARRDC4, ARHGEF10L, RFX5, DUSP10, SEC14L2, LRRN2, PNKD, ZBTB38, IFNGR1, BTBD16, MELTF, CSF2RB, MB, RAP2B,
LZTS3, ADCK2, IFI30, PPP2R2C, FNIP1, USP38, AMOTL2, SDK1, NEDD9, CCDC69, ZBED11, MAMDC2, IKBKG, TNIP1, ZC3H12A, MAN2B2, MTUS1, PLEKHS1, PTK2B, SAA2-SAA4, SORL1, NMI, ATP10D, TBCEL, GPR107,
ZBED6, MDM2, PMM2, AP1G2, ARHGEF7, TM7SF3, EFHD2, SMIM13, TACSTD2, CTSO, ALDH1A3, PNPO, TMEM245, FOXO3, ANKRD2, PARP14, GCLM, PLA2G4C, GTPBP2, KCTD11, SEC24C, EMC3, ENTPD7, CYP4F11, CNTNAP1,
PIGC, EDF1, PSG3, PPM1H, SOD2, SCD5, BABAM2, TRPM8, TMEM217, FOLR2, ARVCF, SMAD7, TGFBI, NFKBIA, DGAT1, TAB3, PTCH1, AKAP3, KRT15, CAVIN1, DNAJC3, DECR2, ALPK2, MSX1, GLP2R,
FOXQ1, SH3BP4, TMOD3, ADAMTS16, LMBRD1, SLC25A48, B2M, DNASE2, H1-2, SMPDL3B, KLHL9, LRP10, DENND6B, TP53, APOL6, SEC31A, MXRA7, CXCL16, CTSA, DAPK1, ARHGAP45, AJUBA, RNASEL, CAPN14, IRF2BP2,
OTUD4, SAMD12, SLC46A1, DNAJB2, TRAF3, TMEM109, GTF2F2, FRMD4A, PLSCR4, CREG1, RTN1, AOPEP, ZDHHC7, UNC13D, PTCHD4, SRC, CLN5, GJD3, RIPK4, MGST1, CCND1, TMEM63A, TMEM123, CUEDC1, SHOC2,
MAST4, SIK3, LAMC1, TEPSIN, AKR1B1, IRAK2, IFITM3, NPPC, LRG1, ATXN7L3B, GPX3, ABTB2, COL4A5, MARVELD1, KRTAP2-3, FUCA1, NEURL1B, SEC61A1, TP53INP1, SMAD3, ATXN1L, NKIRAS2, LAMP1, IL32, TMEM127,
PLK2, GSDME, ENTPD6, DGCR2, FOSL2, RAB26, TAGLN, PARP9, VPS39, LCN2, TRIO, FAM111A, ZNF747, EGLN3, TNS3, TBC1D9, ABHD4, FAM13B, ITGAV, HFE, ATP9A, PSME1, MB21D2, TGFB2, GPX8,
IRS2, CADPS2, DSE, KLK5, SLFN5, MARCHF2, KRT7, ILDR2, PSTPIP2, DNAI4, ANXA2, PSME2, TRIM21, CCL28, RCAN1, KRCC1, FBXO30, SLCO3A1, TMBIM6, FBN2, IRF1, APP, HLA-B, MXD4, FSTL3,
C11orf68, SUMF1, CAMK4, IQGAP2, ZNF185, CDKN2B, HEXIM1, SNX12, HDAC9, DEPP1, BNC2, TMC5, GTF2IRD2B, HOXB9, TMED3, TPCN1, PRKAG2, CD276, SCN2A, CABLES1, ARHGEF37, PPP2R3A, ZDHHC9, HOXA10, TNFAIP1,
RAB25, SFTPA2, PLEKHM1, TINAGL1, NANOS1, ORAI2, HEG1, ST14, AXIN2, COL12A1, SHC2, ANXA9, MRPL33, IRGQ, ALPK3, CASP1, SH3BP5, SMG5, ERBIN, MICAL2, CDPF1, KDM5A, UROS, PPP1R3F, SH3BGRL3,
FZD2, CAPZB, ARHGEF35, SOWAHB, ALDH3A2, FGD6, CPQ, NRG1, ETS1, CASP7, GIMAP4, TRPC4AP, C6orf89, PRKCZ, TMOD2, RPS6KL1, SLC6A4, LMO7, PSME4, ABCB6, NHS, ALG1, ATP8B1, RTL6, C5orf15,
MBOAT2, DUSP3, ABCC1, CES1, CD82, LIPF, TSPYL1, SYDE1, IRF7, PKP2, NTN4, LASP1, SNX19, RASSF4, H2AC6, TMEM254, KRT32, ALDH3B1, LRRC8D, IFIT2, SLC4A2, LDLRAP1, CASP10, PLEKHF1, ANXA6,
ZNFX1, NFE2L3, TK2, CNTNAP2, HS3ST3B1, LPAR1, FZR1, NAT9, WDR1, CLSTN3, LOXL2, IL6ST, KRT81, RAB6B, SPAG1, CCDC47, GALNT3, SESN3, GNG13, NSMCE3, SPINT2, TRIM44, FTL, TM9SF1, ZMAT3,
SIRPA, PCMTD1, TTC22, OTULIN, CACUL1, TNFAIP3, NFIX, ELAPOR1, UBE2L6, ATXN1, KIF3B, PPIC, SDC4, B3GALT1, MOV10, PTGR1, PHF11, USP5, DNAJC5, SMARCA2, EMB, MSRB3, TMED9, TNFRSF9, TSPAN9,
ERAP1, FAM171A1, LYPD1, CLIP4, SOWAHD, SHTN1, IFIT1, RND3, NR3C1, RNF144B, TBC1D1, DENND2B, ABHD8, TRIM6-TRIM34, KIAA1217, RAP2A, HLA-C, LNPEP, FADS2, DIO2, ATF3, BMP1, DTX3L, SYNPO, ABTB3,
NUAK2, COL4A4, BCAM, ST6GALNAC5, SQSTM1, PSMB9, PLEKHG1, SLC27A2, SEL1L3, LGALS3BP, PIK3R3, SAMD4A, ZNF33B, SERPINA3, H2BC12, UBQLN2, SYNJ2, C1orf216, C1QTNF2, GNS, NCAM1, CD151, MRAS, KIAA1549L, SLC2A9,
SECTM1, KRT86, ITM2B, PPP3CA, SLC35E1, ABHD12, PLPP6, ZFX, MOB3B, LPCAT2, AGPAT3, CD59, MYRIP, PARP11, MAN2A1, FGF13, ASL, H2AC19, NMT2, PRG2, SKIL, MATN2, TXNRD1, ALDH4A1, HOXB13,
CLDN11, ABAT, CUL7, H3C13, LAMA4, ARSJ, CASP9, MCAM, FSTL1, ACSF2, PDZK1IP1, APOL2, BTN3A2, CTF1, IGF2R, ANKRD10, LIPG, KAZN, ATP1B1, GAS6, GALNT2, TMEM185B, CLU, ORAI3, NLRP5,
UBL4A, TEF, BAIAP2, C4orf54, HLA-E, COMT, GPR87, ATL3, ANXA8L1, NUDT16, SNX18, FHL2, CYB561, PHC3, MACROD2, TOB1, LAMP3, PGPEP1, VEZF1, AGPAT4, BLVRB, WNT7B, DTX4, TLR3, GBA1,
CEMIP2, ATP8A1, PTK7, ZBTB18, IFI44, KDELR2, HERC6, ALPP, PALS1, HPSE, ADORA2B, CRIM1, PPP1R14C, NCEH1, OST4, MAGED4, CEL, SULF2, PTPN6, AGFG2, SPRY2, CDH24, CUL4B, ACBD7, RRM2B,
ABHD3, CLMN, BLCAP, BCL2L11, GOSR2, SNX33, PLSCR1, TLE1, STAT3, UGP2, GLIS3, CSRP1, PHLDA3, TAGLN2, FRMD3, IL31RA, ADAM9, TGOLN2, FJX1, PEA15, GPRIN2, BMP8A, PDXDC1, NF2, SHOC1,
RANBP6, MMP14, SOCS4, YPEL2, EFNA1, ANTXR1, PTBP3, FHDC1, LGMN, TNFRSF10C, TRIM5, AP1M2, SHFL, SLC39A11, BIRC3, PBXIP1, RELB, CTSB, SPOCK2, ARHGEF17, ILK, SERPINA1, EPHB1, KSR1, ARFGEF2,
OSGIN1, RHOC, CPPED1, HPS1, UBTD1, ZBTB26, FXYD5, ALCAM, MYO1D, CFLAR, PRELID2, EPS8L2, SLC35A4, NKX1-2, MALT1, IGSF23, CRYBG2, YIF1B, MPG, KRTAP3-1, SP5, RHOQ, VPS13D, YPEL5, NINJ1,
SLC9A9, GFPT1, ARHGAP24, RPE65, CEBPD, RARB, WLS, SYBU, BTG1, CDH15, ILRUN, EFCAB14, LTBR, GM2A, SPTLC3, PRKCA, MAN2B1, SMAD2, DLG1, SAA2, CYB561D1, ARL4C, ADAMTS10, EBF4, NFAM1,
REV3L, LARGE1, METAP2, KDM5B, TRIM16, INPP4B, OGFRL1, GSTM4, LHFPL6, FAM120A, TRIM22, ZFYVE21, VTCN1, KCNS3, MVP, MYO1B, APH1B, GCLC, PXDN, RBMS2, C11orf91, BDKRB2, ASB9, CCN2, NKX3-1,
CAPN13, SYNJ2BP, CSF1, CASP4, FKBP10, TAPBP, KCNAB2, MBNL2, ZC3H12C, NSF, RFPL4A, S100A2, PPME1, CAVIN4, PLCB4, NADK, ACTA2, CITED2, CYBA, LTB, SUSD6, OAS1, TMEM129, ARPC1B, PARP12,
PEAR1, JUN, CAMK2G, TNFSF9, SPRING1, PDGFB, NLRX1, GLYAT, CFAP58, ADAR, HKDC1, PHTF1, TENM3, PDLIM1, SAMHD1, KRABD3, CDA, SYK, TMC4, CHMP1B, WDR72, AP1G1, GPR39, TLL2, MON1B,
TMEM132B, ZBTB32, BST2, ARHGEF40, AKT3, SLC12A4, TPRA1, EPHX1, CTNNA1, FRAS1, CYP2U1, HSPB8, PCYT2, TSPYL4, CCDC97, GORASP1, TRANK1, PARP10, NHERF1, EPM2AIP1, CCL2, RBM47, TUSC3, MMP7, CCDC3,
KRT17, ALOX5, CLIP1, PDGFC, PDE4D, PTPRA, CYRIA, MIMS2, SNAI2, MYLIP, MAGED2, NDST1, GDF15, PRKG1, CTSD, AMPD2, DUSP12, SYTL2, WDR5B, PAQR7, PIGV, ITGB1, DDX17, H3C7, CARHSP1,
SEC14L3, KRT80, OCLN, ERCC6, COTL1, CCDC92, DKK1, PRKCQ, SORT1, ARMCX6, ADAM10, CHPF2, SLC39A1, NDRG4, PKP4, SRGAP2, CARD16, ARHGAP29, MSANTD3, CREB5, TBC1D10A, FTH1, FBN1, SEC22B, WWC1,
BTN3A3, SLC25A37, GDE1, BACE2, LGALS9, CNN3, SCAMP2, SLTM, SDCBP2, C1QTNF6, PLAU, RSU1, DMRT1, SPNS2, ZNF217, ELK4, MSRB1, SYCP2, SLC36A1, FCSK, TTC7A, PLAAT4, B4GALT7, IFFO2, UBE2H,
CCDC9B, VCPIP1, MUSK, OPTN, RAB11FIP5, BEND7, NRIP1, MACC1, PAX8, TRAF3IP2, MCL1, WFS1, TRAM2, MMP25, PTPRK, OSBPL7, AKR1C3, GNAI2, SCARB2, DOK7, TMEM35B, TENT5B, CRB3, FAT2, ALPG,
KCND3, SERINC2, BIRC2, ZKSCAN2, PTPRJ, PALM2AKAP2, ANKRD33B, SKIDA1, CHORDC1, CHST4, DYSF, UFC1, IFIT5, SPNS1

Down-regulated or lower (718):
HSPBP1, NQO2, DCLK1, TNFRSF10A, SRSF7, HSPA4, EMP1, NR4A2, MCM7, FOXA2, SOAT1, GSR, PPP1R1B, PWP2, ANAPC5, URB2, KLF10, RBBP8, NAA15, LDLR, FABP5, TNFRSF10D, MCM4, HTR7, NUDT21,
DCBLD1, ATF4, SERBP1, CHPF, ABCC2, UQCRC1, PARP1, GJA3, NCAPD3, PABIR2, HTRA2, CACNB4, EXOSC2, CYP27B1, TMA16, GRK6, ETV1, PAIP2, PLOD3, SPRY4, RPS6KA5, SNTB2, AHCY, MCUR1, DUSP4,
SKA3, KDM7A, TMSB10, PITPNB, AGPAT5, FANCD2, ITPRIP, PHF19, DDX3Y, CFAP298, MPRIP, SPRY1, CBX2, SLC35D2, KIF22, NECTIN3, TERF2IP, CDK8, JAG1, CPED1, YES1, PAICS, ST3GAL6, LOC102724023, GLG1,
KANSL2, VDAC2, PYGL, FRRS1, CENPV, MYL2, MBNL3, TAF5, CTR9, TMEM209, FGFR3, RNF141, ST8SIA6, DIPK1B, ITGB4, CHAC1, NMU, BRIX1, ZNF697, HSPA9, PAQR5, RFLNB, ASNS, BCO2, LCK,
DYNLL1, SYTL5, ARHGAP42, ZNF804A, KRT8, TNFSF18, POC1B, PBK, IGF2BP2, BMERB1, CKMT1A, NFIA, RFC2, ANKRD22, CPE, CPOX, IRAG1, TRAP1, NDUFA6, YRDC, PLIN2, PDE9A, RGS2, RRP9, GLS2,
BAMBI, DNM3, TRIP13, DENND5B, HSPH1, MRPL21, AUNIP, P2RX5, KBTBD2, NUDT15, GMNN, FXYD3, TOX2, RAD18, PRKAR2B, DES, ACTR5, SLCO4A1, EIF4A3, DNAJC17, UQCC2, DDIT4L, LPAR3, TRIB1, GEMIN4,
TM4SF18, TRIB2, MMP28, ANKMY2, ADGRG6, NOL11, MRPS34, ATIC, ABCB10, TNFRSF6B, KIF11, SLC7A8, MCM3, FGF9, MBNL1, EDAR, TFAP4, FGFR4, ETV4, FAM107B, NT5C3A, BLM, ZNF695, LYZ, CACNA1G,
PRPF38B, FKBP5, NR2F1, CCDC86, HES6, LOC102724428, C20orf96, EHBP1, RAET1E, IMPDH2, UACA, NDE1, DSG4, SERPINF1, IARS1, ZFYVE28, ZWILCH, ZCCHC7, SSX2IP, MTHFD2L, CHCHD6, ADAT2, AK2, EIF2B2, NAB1,
RAB33B, PFDN2, NAB2, CDC45, LGALS1, LEPROT, CCT4, PDSS1, NAT10, GJB2, TNNI3, RRAGD, TMEM170A, MYC, MC1R, EFTUD2, SLC36A4, CNTNAP3B, SLC68A1, MEF2C, TMPO, MIX23, MAOB, NIP7, RBMX,
CPT1A, TUBB4B, WNT16, TMEM200A, RNF182, GREB1L, HDIP1, EBNA1BP2, RNF125, MANF, UBE3D, GPAM, RPF2, ACSL3, ACOX2, CEMIP, E2F6, ODAD2, ARHGAP12, ETF1, ROCK2, GRPEL2, MRPS26, PRKD3, CCDC51,
MRPS30, S100A14, PDCL3, TSR1, SAPCD2, PDLIM5, SEMA3C, CDCA7, TNFSF4, MRPL39, LYRM1, NEK3, SNCG, LPCAT1, KDELR2, SYT1, SFXN1, WDR5, FGF19, SLC2A1, MRPL30, PLEKHA4, GTPBP3, ZFAND5, XRCC5,
EIF4G2, KLHL8, MALL, EPHA2, DLAT, INPP5F, KDM1A, BLTP1, ETS2, SLC16A5, ATP11C, HMGA2, CYB5B, STK39, PPP3CA, LDHD, TBC1D19, DUSP6, LIFR, KRT18, PDE4B, MTHFD1L, RPF1, MRPL58, LONRF2,
NOP58, FRMD5, KIFC1, WDHD1, SEH1L, SLC38A1, GRIN2B, NAV3, SEMA3A, ITGA6, SH3RF1, PLK3, STIM2, SRR, DYNC1LI1, PPT2, YARS1, H1-0, ADM, MED12, SEMA4C, POLR1G, SNAI1, HOMER1, HMGB1,
CBFB, IRF2BPL, HMGA1, DEPDC1, ADAM19, SESTD1, ATG12, PPP2R5A, PTP4A3, MORC4, MRPL9, TOP1, POLR3D, SLC6A20, MAP6D1, NDRG1, PA2G4, ACSS2, ID1, LIN9, PHGDH, HS3ST1, ZBED2, LARS1, CPT1C,
PRKCH, STOM, GSN, ETV5, POLA1, POLR2D, NT5E, WDR12, CD109, HABP4, POLE, AREG, KLHL30, L3MBTL3, ESAM, PIMREG, FBL, PHLDB2, RUNDC3B, CSE1L, CYP24A1, IPO5, CSRP2, KLHL23, RAD54B,
KLF4, CDIN1, LRP3, SLC25A4, HNRNPH3, TCERG1, LSM2, CCDC68, HAUS6, MCM8, DYNLT3, CSTA, TFPI, TNNT1, SMARCB1, PLD6, SGK1, H3C13, RGS14, ERRFI1, IL27RA, SCG2, ECT2, RGS16, RALGPS2,
TCF7L2, MRPL37, TIAM1, CETN3, POLE2, CXCR4, C17orf58, CFH, RHOBTB3, TRNP1, KITLG, H2AZ1, CPSF6, REXO5, KLHL15, XPO1, POLR1E, NUP37, UBA2, LRP8, ARF6, SPATS2, POLK, ZEB1, MAD2L2,
ARMC7, ANKH, RIOK1, PLP2, SSRP1, KCNH3, TCN1, SLC25A25, ISOC1, TSC22D3, CCT6A, PALLD, DDX10, CNTNAP3, TANK, MYB, ABHD10, MIA, GMPS, ASPH, HOOK2, SAMD13, PFKFB4, GLRX, FIBCD1,
AP3S1, OR2A5, NIF3L1, USP46, CTSC, DUSP5, ORC6, WDR54, UBE2M, EIF5AL1, KMT5A, GID4, DCUN1D3, MRPS18B, EIF3C, MTERF3, VCAN, SMARCD1, HPCAL1, MEX3A, STN1, TNS4, SAP30, RTKN2, MYH15,
TINCR, SEPTIN10, SNTB1, MPP7, EXOSC8, DUSP2, GLDC, PWP1, NAMPT, SAP30BP, STARD3, BMP4, ANO1, NTSR1, ASMTL, BPNT1, IPO4, NEMP1, TUBA1B, PDXP, GNE, PPID, KPNA5, GCNT3, MCPH1,
PSMD14, RPS4Y1, C3orf52, GNPAT, ANXA1, SOWAHC, MAP3K5, DDN, ITPRIPL1, ALKBH2, LMNA, EXOSC3, TMEM131, RP9, MCM6, DNAAF3, UNC13A, GPHN, XRCC4, PRKACB, HDAC2, RAB4A, ITPRID2, RBP1, FAM241A,
GRPEL1, ZNF395, GARS1, TSPAN5, MTHFD2, ANK3, CERS6, UCHL5, CTPS1, CWC22, ZDHHC6, TSPOAP1, COPS8, C12orf75, KLRC4-KLRK1, SERTAD1, IFI27L1, RFC5, EIF4B, SOX4, AQP3, MEGF9, GNG5, ZNF100, FAR1,
SLC16A6, CFL2, SLC20A1, GNAI1, STAMBPL1, KHDRBS3, MTREX, PALD1, SSTR5, MYCBP2, CDC6, EFNB2, MCM10, CD55, ARHGEF2, GPD2, MELK, HNRNPA0, DSC3, ITGB5, FARSB, LLGL2, SOX18, TERF2, MUTYH,
AADAT, TRPV2, RABEP1, HCN1, UCK2, RPL6, MMS22L, SLC1A5, CDCP1, CAV1, COL9A3, SPAM1, PITPNC1, REEP2, RCOR2, BUB1, ACSL5, MRPL36, E2F4, SULT1A4, BZW1, NUP205, GSPT1, PFAS, RNF128,
ID2, SF3B3, CAMK2D, ING5, SEMA6A, KCNN4, NOTUM, DSCC1, SMC6, ARL14EPL, RAD51C, ARL4A, NR2F2, TESC, MFNG, NOC3L, CDCA5, TRIML2, POLR3G, GPCPD1, RALY, C8orf33, GDAP1, BZW2, DEPDC7,
FOXC1, CAV2, MAT2A, WNT10B, PLAT, IER3, SLC25A21, CRPPA, PIP4P2, FBXO45, UBE2T, NPC2, TRIOBP, WDR18, TRIM28, MAD2L1, CDK2AP1, CDC25A, MTAP, OSBPL8, HEATR5A, PROC, SMIM3, CALHM2, PHC2,
KRR1, SUGT1, PRMT5, CDC20, KLF5, TFAM, TLNRD1, STMN3, KDSR, EXTL3, KCNK5, SFR1, PPARG, TSC22D1, MRPS22, CLDND1, TOP2A, SPARC, VSNL1, SETD6, SMARCA1, EZR, CNKSR3, ABLIM1, UTP11,
PHLDA1, RNF43, ARC, PSAT1, ZNF827, MOSMO, GPANK1, SERPINE2, AP1AR, MKKS, FANCI, PGAP4, METTL5, TUBB3, TMEM158, SNRNP48, NCAPG, TNIK, GCH1, OTUD6B, SPTSSB, LAMC3, ACOT7, ZNF595, EPB41L5,
COL13A1, SLC16A10, KIAA0040, ACSM3, IL17RD, SLC12A2, PDPK1, NUP62CL, PDCD2L, SMYD5, SLK, MTBP, SPATA13, NCBP3, RBBP7, PRSS33, CORO2B, DRAXIN

Gene list: GSE118490 1 V 0 TRAMETINIB HUMAN
Study: GSE118490
